VU-0415556-1
Homo sapiens, Enrichr library LINCS L1000 Chem Pert Consensus Sigs

Set type: genes differentially expressed after treatment with a drug or compound
Resource: https://maayanlab.cloud/sigcom-lincs/#/Download

Up-regulated or higher (247):
AAMDC ABCC3 ACBD3 ACD ADAMTS1 AGT AHR AKAP11 AKR1C1 AKR1C2 AKR1C3 AMIGO2 ANKRD46 ANOS1 ANXA13 APOD ARHGEF3 ARID4B ASMTL ASRGL1 ASXL2 ATMIN ATOX1 ATP6V0D1 ATP6V1C1
ATP6V1D BASP1 BBOX1 BBX BGN BHLHE41 BRINP1 BST2 CAMLG CCN2 CCND3 CCNG2 CDC25B CDC42EP3 CEMIP CHMP4A CHN2 CHPT1 CHST15 CLDN10 COL11A1 COL4A3 CP CPA3 CPD
CRK CSRP1 CUTA CX3CR1 CXCL12 CXCL5 CYFIP2 CYTL1 DACT1 DEPTOR DHRS2 DNAJB1 DNAJB4 DNAJC12 DOCK9 DPYSL2 EFHD1 EIF1AY EMC2 EPHX1 ESR1 ETNPPL F5 FABP7 FAM107A
FDFT1 FHL1 FLRT3 FOXC1 FOXO4 G6PD GALNT6 GCA GLRX GOLPH3 GPR137B HBP1 HEBP1 HEY1 HGF HIP1R HMGCS1 HOMER1 HSPA1A HSPA6 HSPH1 IDI1 IFI6 IFITM2 IGF1
IGFBP4 IL1R1 INHBA INSIG1 INSIG2 INTS8 IPO13 IQSEC1 IRS1 KCTD3 KLK5 KLK6 KRT23 KRT7 KRT81 KYNU LDLRAD4 LEPROTL1 LGALS1 LGMN LGR4 LIMCH1 LIPG LONP2 LPCAT1
LPIN1 MACF1 MAF MARCKSL1 MBOAT7 MCOLN1 MET MFGE8 MGP MMP7 MPDZ MSMO1 MSRB2 MT1X NCOA3 NEBL NEU1 NFIB NOTCH2 NOTCH2NLA NPAT NPC1 NQO1 NR2F1 NR2F2
NUAK1 OPN3 OXR1 PCTP PDK4 PDLIM3 PEG10 PELI2 PIEZO2 PIK3R1 PKP4 PLA2G15 PLCB1 PLEKHB1 PLXNC1 PNMA8A POR PPM1H PPP1R3C PROM1 PTPN1 QPCT RAB5B RAD9A RAP2A
RAPGEF4 RARRES1 RBKS RGS10 RGS13 RGS2 RHOBTB1 RIDA RPS4Y1 RRBP1 S100A11 S100A8 SARAF SC5D SERPINE2 SIX1 SKAP2 SLC12A2 SLC14A1 SLC1A1 SLC24A3 SLC2A6 SLC30A1 SLC46A3 SLC47A1
SLC6A1 SLCO4C1 SMARCD3 SORBS1 SORL1 SOX9 SPOCK1 SRGN SRPK2 ST3GAL5 STC1 STK3 STUB1 STX7 SULT1C2 TBPL1 TBXAS1 TCN1 TES TFPI TGFBR2 THBS2 TIAM1 TIMM9 TLR4
TM4SF20 TMEM100 TMPRSS3 TNFRSF10B TPP1 TRPS1 TUBA1A TXNDC9 UBR5 UCHL3 UCP2 UGT2B28 VAT1 VCAM1 VNN1 WASL WDTC1 ZBTB18 ZMYM2 ZNF217 ZNF586 ZNF706

Down-regulated or lower (240):
MRPL42, TRAF1, RCN1, TSPAN8, PTP4A1, PTX3, PDAP1, ECPAS, TARP, CHRNA3, GDE1, CXCL13, EIF4G1, SRSF7, MS4A12, S100A10, PENK, CHI3L2, SDF4, USE1, ODC1, DENND2D, ACTB, TRPM4, ENPP2,
EGFL6, OIP5, RAD23A, RGS1, FCGBP, NETO2, RANBP9, CENPU, SCG2, RBM34, CXCL9, RNH1, BAG1, CCNA2, CXCL8, PRKAR2B, MALL, IL7R, TNFAIP6, TMEM14B, CSF2RB, CXCL10, MECOM, ASNS, ADAMDEC1,
SLC35G2, HOXB7, TMEM158, BEX1, TNFSF4, MAD2L1, KCNS3, ACKR3, PSMC3, CD83, PLEKHJ1, CXCL11, ADAT1, DSG3, MXRA7, USP13, CCNL1, TSR1, TSKU, RNF138, SLC6A8, LMO4, GABPB1, PIR, CMAS,
IGFBP2, MPDU1, CLDN7, HSD11B2, SLN, CD177, MMP9, NFKBIA, CAV1, HMGB2, TCERG1, PLK1, FABP5, GATA3, KRT13, SERPINB2, GALNT12, FZD5, PLBD1, C1QBP, GGH, ATF5, ORM1, EMP3, FOSL1,
WTAP, ACP2, MAGEA6, RBM3, CYP1A1, TP53I3, ATF3, CTNNA1, IER3IP1, GPX1, HOPX, TNFRSF9, UFD1, LPL, MAGEA3, SPRR1A, CLCN3, CEACAM7, SMAGP, RGCC, YRDC, CLCA4, TFRC, SERPINF1, LGALSL,
CKB, SNRPA1, GDF15, RAD23B, MMP12, LOX, IDO1, CHEK2, SPON2, LSM5, CEBPD, TWF1, CAPN2, TMEM230, ABCC4, CENPN, GPR171, CD3D, KLF4, ADM, RPL10, CCND1, CHP2, EIF5, GZMB,
RFC4, KEAP1, IGF2BP3, TPM4, HDHD5, SLC35F2, FST, COMMD10, ICAM1, POLE3, MAPKAPK5, FXYD3, MRS2, RGS5, EREG, SLC16A1, SIAH2, EMP1, SPRY2, BMP2, GRWD1, PTGES, MAMLD1, DMBT1, SRP72,
CPM, PLTP, MDK, AUTS2, CBR3, PRR7, MYC, AKAP8, HMOX1, MICALL1, PHOX2B, LAMC1, LSG1, DCTD, CREBZF, AMD1, HACD1, FIS1, PNO1, PIGB, ISG20, LTB, GLIPR1, PTGER3, CYP4B1,
NUPR1, MAB21L2, HSPB8, UAP1, SUCLG2, BTG3, DNAJC7, CTSS, PSMA1, TRMT13, APOL3, CCNB2, TAP2, ID1, P3H2, SPINK5, MT1M, PLAUR, HMBS, APOBEC3B, GPNMB, DAXX, CCL5, POLR1C, ETS2,
F3, KHNYN, GZMK, DDX39A, CD58, TRMT2B, GSDME, FKBP11, DNAJC2, ADORA2B, GAL, CEBPG, ITGA6, GLUL, RHOH
